Organism: Homo sapiens
Source: ChEA3 benchmark signatures
Content: genes that go down after a single transcription factor is knocked out, knocked down or overexpressed (GEO study)

Genes (509):
ABCC3, ACADVL, ACTB, ACTG1, ACTN1, ACTN4, AGRN, AHCY, AHSA1, AKAP12, AKR1C2, AKR1C3, ALCAM, ALDH3A1, ALDH3B1, ALDOA, ANP32B, ANXA1, ANXA2, ANXA4, ANXA5, AP2M1, APEX1, APLP1, APP,
ARF3, ARL4C, ASPH, ATF4, ATP1B3, ATP2A2, ATP5F1A, ATP5F1B, ATP5F1C, ATP5MC2, ATP5MC3, ATP5MF, ATP5PD, B4GALT4, BANF1, BAX, BCAP31, BCAT2, BCL2L1, BEX3, BHLHE40, BMP4, BSG, BTN3A3, BUD23,
C1QBP, C3, C5, CA12, CALM3, CALR, CANX, CAPNS1, CBX3, CCNB1, CCT3, CCT4, CCT5, CCT7, CD151, CD24, CD44, CD81, CDC25B, CDC37, CDC50A, CEBPB, CEMIP2, CFH, CFL1,
CHCHD2, CHGB, CHMP2A, CIB1, CLDN1, CLDN2, CLTA, CLU, CNBP, CNTNAP3B, COL18A1, COL7A1, COTL1, COX4I1, COX5B, COX6B1, COX7A2L, COX7C, CP, CPLX2, CSGALNACT1, CSNK1D, CSRP1, CTSB, CTSL,
CYB5B, CYBA, CYC1, CYCS, CYP24A1, DDIT4, DGKD, DKK1, DRAP1, DSTN, DYNLL1, ECH1, ECT2, EDF1, EEF1A1, EEF1A2, EEF1B2, EEF1D, EEF1G, EEF2, EIF1, EIF2AK2, EIF2S3, EIF3E, EIF3H,
EIF3K, EIF4A1, EIF4A2, EIF4B, EIF4G2, EIF4H, EIF5A, ELF3, ENO1, ENO2, ENY2, EPAS1, ERGIC1, ERH, ETF1, ETFB, FAU, FBL, FGA, FGB, FGFR1, FGG, FKBP1A, FKBP3, FKBP4,
FMNL1, FTH1, FTL, FUS, G6PD, GABARAPL1, GALNT2, GAPDH, GDF15, GLRX, GNAI1, GNAS, GPRC5A, GPX4, GRAMD1A, GRAMD1B, GRHPR, GSTP1, H1-0, H1-10, H3-3A, H3-3B, HDGF, HEXIM1, HILPDA,
HM13, HMGA1, HMGB1, HNRNPA1, HNRNPA2B1, HNRNPA3, HNRNPC, HNRNPDL, HNRNPK, HNRNPU, HP1BP3, HPS3, HSP90AA1, HSP90AB1, HSP90B1, HSPA2, HSPA5, HSPA8, HSPA9, HSPB1, HSPD1, HSPE1, ID1, ID2, ID3,
ID4, IER2, IER3, IER5L, IFITM2, IGFBP3, IGFBP4, ILF3, IMPDH2, IPO7, ITGA3, ITGB1, ITGB5, JUNB, JUND, JUP, KDELR1, KIFC3, KPNA2, KRT7, KRT81, KRT87P, KYNU, LAMA5, LAPTM4A,
LDHA, LDHB, LENG8, LIF, LPAR4, LRPPRC, LTBP4, LUC7L3, MAFK, MAP7, MAT2A, MDH2, MFF, MINK1, MLF2, MMP7, MORC4, MORF4L2, MPRIP, MRC2, MRFAP1, MRPL12, MT-CO1, MT-CO2, MT-CO3,
MT-ND1, MT-ND2, MT-ND3, MT-ND4, MT-ND4L, MTHFD2, MTRNR2L8, MTUS1, MYL12A, MYL12B, MYL6, MYO1E, NAA20, NACA, NAP1L1, NCOA7, NDUFB8, NDUFS5, NDUFS6, NECTIN2, NEDD8, NFKB2, NIBAN2, NME2, NONO,
NOP53, NOP56, NPM1, NQO1, NR4A1, NUCLEOLIN, P4HB, PA2G4, PABPC1, PAPPA, PARK7, PCBP2, PCNA, PDAP1, PDCD5, PDIA3, PDIA6, PDK4, PDLIM5, PDXK, PEG10, PFKFB3, PFN1, PFN2, PGAM4,
PGD, PGGHG, PGK1, PGRMC2, PHB1, PHB2, PHLDA1, PKM, PLD3, PLOD2, PLXND1, POLR1G, POLR2E, POLR2L, PON2, PPIA, PPIB, PPM1G, PRDX1, PRDX5, PRMT1, PROCR, PRR13, PRSS23, PSMA4,
PSMA6, PSMB4, PSMB7, PTBP3, PTGES3, PTMA, PTMS, PTP4A1, PTPN12, PTPRM, RAB13, RAB1A, RAB5C, RACK1, RAN, RANBP1, RBBP7, RBMX, RHPN2, RMRP, RNASE12, RNASEK, RPL10A, RPL11, RPL12,
RPL13A, RPL14, RPL15, RPL17, RPL18, RPL18A, RPL19, RPL21, RPL22, RPL23, RPL23A, RPL23AP42, RPL26, RPL27, RPL27A, RPL28, RPL29, RPL3, RPL30, RPL31, RPL32, RPL34, RPL35, RPL35A, RPL36,
RPL36AL, RPL37, RPL37A, RPL38, RPL39, RPL4, RPL41, RPL41P2, RPL5, RPL6, RPL7, RPL7A, RPL7P1, RPL8, RPL9P8, RPLP0, RPLP1, RPLP2, RPS10, RPS11, RPS13, RPS14, RPS15, RPS15A, RPS16,
RPS17, RPS18, RPS19, RPS2, RPS20, RPS21, RPS23, RPS24, RPS25, RPS26, RPS27, RPS27A, RPS27L, RPS28, RPS29, RPS3, RPS3A, RPS4X, RPS5, RPS6, RPS7, RPS8, RPS9, RPSA, RRAS,
RSL24D1, RUVBL2, S100A11, S100A4, S100A6, S100A9, SCARB1, SDC1, SEC11A, SEMA4B, SEPTIN6, SEPTIN9, SERBP1, SERF2, SET, SHC1, SLC12A2, SLC1A5, SLC23A2, SLC25A3, SLC25A5, SLC25A6, SLC2A3, SNRNP70, SNRPB,
SNRPG, SOD1, SOD2, SPINT2, SPTSSA, SQSTM1, SRP14, SRSF1, SRSF3, SSB, SSRP1, STAT1, STIP1, SUMO2, SYNGR2, TACC2, TBCA, TESC, TFPI2, TGFBI, TGM2, THSD4, TLE5, TMA7, TMED9,
TMEM123, TMEM147, TMSB10, TMSB4X, TNFAIP2, TNFRSF1A, TNNT1, TNS3, TOP2A, TPI1, TPM1, TPM2, TPT1, TRAM1, TRIM28, TSPAN14, TUBA1B, TUBB2A, TUFM, TXNDC5, UBA52, UBB, UBC, UBE2S, UBXN1,
UCHL1, UQCRB, UQCRH, VMP1, WDR1, XPO1, XRCC6, YBX1, YBX3

Experiment: GATA4 OE A549 HUMAN GSE85001 RNASEQ DOWN
